# BRD-K42918627_GSK-2126458_MCF7_3_h_0.04_um

Organism: Homo sapiens
Source: Harmonizome dataset LINCS L1000 CMAP Signatures of Differentially Expressed Genes for Small Molecules
Set type: small molecule perturbation
Association: gene-small molecule associations by differential expression of gene following small molecule perturbation
Measurement: gene expression by L1000 assay

Increased expression (55):
DEFB1 BPHL CRYAB PSMB3 DYSF TCFL5 SLC39A6 NOL3 SERPINA3 SGCB GPX3 LASP1 CCDC28A TFPI H2BC4 NR2F2 MGP EMP3 HSPB8 S100A2 NRIP1 KYNU ENPEP ARID5B CLEC2B
HAL PLK2 ID1 VCAN IGFBP4 PLCB1 CAP2 KCNJ15 NQO2 PPP1R3C JCHAIN VNN1 TNFSF10 IGF1R H2AC6 PIP4K2B PROM1 TXNIP HERPUD1 NOTCH2NLA TSC22D3 KRT14 KCNK1 IFITM1 MAPT
SOD2 COL9A3 HOXC10 OSBPL1A ANK3

Decreased expression (38):
- CEACAM6 (CEA cell adhesion molecule 6)
- MYLK (myosin light chain kinase)
- EIF5A (eukaryotic translation initiation factor 5A)
- MXRA7 (matrix remodeling associated 7)
- PHLDA2 (pleckstrin homology like domain family A member 2)
- CXCL13 (C-X-C motif chemokine ligand 13)
- PSMB8 (proteasome 20S subunit beta 8)
- CEACAM5 (CEA cell adhesion molecule 5)
- 1060P11.3
- NR4A3 (nuclear receptor subfamily 4 group A member 3)
- PTGDS (prostaglandin D2 synthase)
- MMP12 (matrix metallopeptidase 12)
- BHLHE41 (basic helix-loop-helix family member e41)
- PSMB9 (proteasome 20S subunit beta 9)
- GATA6 (GATA binding protein 6)
- CHGB (chromogranin B)
- JMJD6 (jumonji domain containing 6, arginine demethylase and lysine hydroxylase)
- GREM1 (gremlin 1, DAN family BMP antagonist)
- REG3A (regenerating family member 3 alpha)
- TAP1 (transporter 1, ATP binding cassette subfamily B member)
- EGR3 (early growth response 3)
- TLCD3A (TLC domain containing 3A)
- SERPINE1 (serpin family E member 1)
- CCND1 (cyclin D1)
- EGR2 (early growth response 2)
- CDC25A (cell division cycle 25A)
- TMEM158 (transmembrane protein 158)
- SLC1A4 (solute carrier family 1 member 4)
- CMAHP (cytidine monophospho-N-acetylneuraminic acid hydroxylase, pseudogene)
- JAG1 (jagged canonical Notch ligand 1)
- C2CD2 (C2 calcium dependent domain containing 2)
- ASNS (asparagine synthetase (glutamine-hydrolyzing))
- ADH1B (alcohol dehydrogenase 1B (class I), beta polypeptide)
- MAT2A (methionine adenosyltransferase 2A)
- ETV5 (ETS variant transcription factor 5)
- OLFM4 (olfactomedin 4)
- RRS1 (regulator of ribosome synthesis 1)
- EGR1 (early growth response 1)
